Organism: Homo sapiens
Source: Enrichr library RNAseq Automatic GEO Signatures Human
Set type: genes differentially expressed between conditions of a GEO RNA-seq study

Up-regulated or higher (250):
ACVR2B, PDCL, LARP4, CPTP, GCH1, MYO5A, TUBB3, MKRN1, GALNT12, FAR1, MEX3D, MARCKSL1, WBP2, DDIT3, DYNC1LI2, CAMKV, FLNB, H2AC16, VPS26A, CNOT7, NRROS, KHDRBS1, KLHL26, LSM12P1, IGSF3,
ENDOG, RFXANK, PXDN, TARDBP, TRMT6, UNKL, SEPTIN7, RPS27L, UTP11, ITPK1, H2BC8, HIF1A, H3C1, ATG4D, DNMT3B, ZNF217, STYX, RP11-727A23.1, GPRIN1, BSN, LSM12, AC007192.4, PIK3C2A, PNP, TEX19,
RGPD1, FTL, VIPR2, GOLGA2P7, HYAL2, TMEM128, MARK3, GTF2H2B, TMEM39B, CCDC6, TM7SF2, PLXNB2, PTK7, VAMP3, ATP11C, TMEM198, RYK, IWS1, TSPAN17, NUDT11, RP11-293I14.2, PREX1, RAB8B, PEDS1-UBE2V1, CTXN1,
PPP2CB, SRP68, DAPK1, LYPLA2, PRELID1, MARF1, PCLAF, CCNQ, PRKAR2B, LAPTM4A, DNAJB6, NPM1, MZT1, ABCB6, TBC1D13, MRPL58, NPTN, UBE2O, FLNA, VMA12, ATP6V0A1, MC1R, TUBB4A, DLD, AHNAK,
DMAC1, NMT1, MTDH, RP11-903H12.5, SLC25A11, NIBAN2, PTMA, CAMK4, STUM, FAM171A2, MIDN, RBM28, BCAP31, ARL2, CLTC, GPSM1, UBE2K, PDIK1L, SLC68A1, GPATCH11, SCG2, PTBP3, SUMO3, NUP58, ASAH2B,
TMED5, SMTN, PXK, HADHB, FOXJ2, TUBB2A, USP10, UHMK1, SIAH2, ACTR1A, KMT5B, AMER1, ATP5MC1, ID3, TRAPPC1, RB1, WDFY1, ARRDC4, RP11-75L1.2, SH3TC1, SLC25A32, SRGAP2C, PITX1, TCP11L1, ZNF354B,
AP2S1, RHOU, PTRHD1, TTYH3, PRP4K, GNA12, ERAP1, RP11-404O13.4, GDAP1, H1-6, ARPC4, ABL2, H2AC18, APAF1, PIMREG, SLC2A1, CDKN1C, DERA, LSM6, TNRC6C, CTB-159G17.4, SPAST, SIX5, RXRA, EPB41L4B,
CIB1, CTC-432M15.3, IFRD1, ID1, MPZL1, MBNL1, CDK8, NPLOC4, UCP2, POLR2G, RSL24D1, HSPA1B, SLC12A7, ATP6V0E1, NSFL1C, NKAPD1, PSMD10, EPHX1, BTRC, NUCKS1, EIF3J, KLHL15, CTD-2192J16.17, GRINA, PLXNB1,
RIMKLA, DEK, GNB1, TPRG1L, ACSL3, DTX1, JADE2, FAM91A1, H2AC8, FZD6, SLC39A6, MCUB, CYB561A3, SNAP23, KIF5B, USF3, SACK1A, ZNF778, TFE3, UBTD2, ZNF717, KDELR2, ZER1, APTX, SHANK1,
ATP6V1G1, CIAPIN1, ARAF, PGRMC1, OSCP1, TXNRD1, NLGN2, DBN1, ANKRD30BL, LANCL1, TMEM63B, CACUL1, KCTD10, FAM110B, RGPD2, NFYA, STRA6, TAF9, TNFRSF4, RAB4B, SLC35B2, GNAI2, HK2, KLF2, IGF1R

Down-regulated or lower (250):
ITGB3, STK32B, TTC13, BNIP3L, FLT1, DDR1, CSMD1, DUSP6, CD38, RP11-86K22.1, ANXA1, RNF168, KLRC4-KLRK1, PI16, MACF1, CALML4, SLC39A11, CERKL, SMIM30, CABCOCO1, PDE4DIP, TMOD2, TGFBR2, RAB37, BROX,
TDRD9, BMP4, CEP128, KRT2, ST8SIA4, RSAD2, P2RY8, MCM3, BSPRY, BCL2A1, SLC40A1, SIPA1L2, ADAMTS17, C9, PTPRE, CCND2, ANTXR2, SELL, GLDC, SNTB1, BIN2, ZMAT2, LIMA1, EPSTI1, KCNK1,
GLTP, E2F2, ITGA1, BLOC1S5-TXNDC5, SEMA4A, DUSP16, PALD1, IGLL1, SLC25A15, FGFR1, EPHX2, JCAD, UBE3C, GPR68, BCORP1, ARID5B, CR2, STARD13, IL7R, LAIR1, DNM1P47, YWHAE, RAB11FIP1, ITGA4, ALCAM,
CRYBG3, DOCK9, MBNL3, BIRC3, EPAS1, STAT5A, ZNF862, RHEX, STK35, SLFN5, ZNF521, SIRPG, CD28, RUNX2, HEMGN, DENND2D, CD69, RAB27B, RP11-305M3.2, HLCS, MCF2, NRXN3, HNRNPA1P21, ARID5A, TNFSF4,
HPGD, UBE2G2, LAMP3, ASS1, FYCO1, ADCYAP1, GID4, MAST4, IPMK, GZMA, SERPINB8, ICOS, TSHR, OSBPL5, FAT3, ABTB3, PRR29, BTN1A1, FYRD1, TMEM71, PREX2, PIK3R5, ALDH1A2, PLCH1, TC2N,
GVINP1, NDFIP2, ARHGEF12, TNIK, CCR5, CHI3L2, SEC22C, GCSAM, HCK, ENO1P4, EPHA1, PPM1H, RCSD1, RPL32P29, PRSS2, CTC-435M10.3, PPP1R16B, SLAMF6, CD84, SCN3A, GALNT6, UTP25, TRBV12-3, C6orf89, CLCA1,
PCK2, DNAH10, KSR2, PUDP, TNFSF8, WDR82, IL17RA, SARAF, SELP, MYB, RFLNB, CDK4, VSIG4, CEBPE, IQGAP2, TSPAN7, CTSO, RPL29, PCYOX1L, H6PD, CX3CR1, LBH, SMCO4, VAV3, RTKN2,
SPRY4, PAQR8, TBC1D4, HNRNPH2, ST3GAL1, CSTA, RTN4, ENDOD1, TNFAIP3, CCDC25, EEPD1, NT5M, SMARCA2, ESRRA, CD48, RP11-572P18.1, CH17-472G23.4, NKX3-1, CHRNA3, TRIM34, KRCC1, CCR8, REST, AFF3, CDS2,
TTC28, USP20, TENT5C, KIAA0040, ERG, KRT1, IGHV1-3, PRKCE, PARD6B, LRIG1, ADAMTS1, OPALIN, ADAMTS19, HEPN1, GCNT1, DMBT1, CCND3, HES1, SPINK2, TNFSF10, GRK2, RP11-420K14.1, ITGA6, PPARA, CCR4,
DPYD, ERLIN1, TNFAIP8, SLK, LSAMP, APBA2, CCR2, FBLN5, HLA-E, ASNS, ZNF792, TAF8, IL16, PLCL1, JAKMIP2, ETV5, CTB-95D12.1, TRAC, TNFRSF8, SNX8, GALNT8, RPL22L1, PRUNE2, RBFOX2, SLC4A8

Gene list: Jurkat Samples Tal1 Complex GSE97513 2
Study: GSE97513
